Set: 4EGI-1_SW 1271
Species: Homo sapiens
Database: Harmonizome dataset Tahoe Therapeutics Tahoe 100M Perturbation Atlas
Description: 4EGI-1 perturbation in SW 1271 cell line (Tahoe Therapeutics)
Set type: drug perturbation
Association: gene-drug perturbation associations by differential expression of gene following drug perturbation
Measurement: gene expression by RNA-seq

Increased expression (100):
HMGA2, FMNL2, IMMP2L, SMYD3, ITGA2, CD44, INTS6, TPT1, SQSTM1, FTH1, ZSWIM6, DPYD, SOD2, THSD4, AHNAK2, PALM2AKAP2, SH3KBP1, CD55, PRR16, ATP2B1, HNRNPH1, NT5E, FNDC3B, HPCAL1, ABTB2,
DCBLD2, TBC1D8, WWOX, EEF2, RPS3, NFE2L2, BICD1, ATM, BPTF, SIK2, ASPH, GPHN, VPS13C, SMAD3, TLE4, ZBTB20, BRIP1, FBXL7, RAD51B, SERPINE1, NTN4, NABP1, OASL, CNKSR3, SVIL,
NAV2, EPC2, MBNL1, MACF1, GPC6, RAPGEF6, TUT7, GOLGA1, SCAPER, EXOC4, MAP3K20, UQCC1, ARID1B, SPAG16, RCOR1, TRMT11, BCAS3, IRAK2, PBX3, JARID2, AKAP13, HIVEP2, BASP1, PHLDB2, ZFYVE16,
SPTAN1, ZFAND3, TSC22D1, GATAD2A, EIF5, RABGEF1, SLC38A2, FMN1, GPR39, MCTP1, ARL15, PHF3, TRIP11, RSRC1, NBEA, ITGB1, KLHL29, BOD1L1, WDR70, LYRM4, HSPA8, SKIL, PARP14, SEMA3C, MDGA2

Decreased expression (100):
GAPDH, TMSB10, PTMA, MT2A, HILPDA, VIM, HSPA5, HSP90B1, RBM39, YBX3, SETD5, CALU, UBC, NUCKS1, WAC, ANKRD37, SLC2A3, ERO1A, ERBIN, HM13, SNX14, S100A9, MAP3K2, TAF1D, NUP58,
SEC24A, POTEF, FLNB, ZC3HAV1, PKM, EIF2S2, HSP90AB1, PFN1, UBE2K, SEPTIN7, SPAG9, GOLGA4, WDR45B, ANXA2, CBFA2T2, ESYT2, ZNF292, BIRC6, S100A10, RAB6A, P4HA1, NPM1, RPL27A, RPS27A, PLOD2,
ANLN, GPRC5A, ERRFI1, RBPJ, MAP1B, ARPC2, DLG1, PNISR, PHIP, TOP2A, CFDP1, DSCAM, IARS1, ANKRD28, TENT2, MSN, RPS13, RAB1A, TPX2, CNOT2, NKTR, UGCG, LGALS1, RRBP1, SYNCRIP,
GNAS, SRSF11, FAM13B, PDGFA, JUN, ADAM17, IKBIP, MSANTD3, LOC112694756, RICTOR, AHNAK, NDRG1, DIAPH3, LDHA, FAM13A, PICALM, OXSR1, CTNNB1, SREK1, KDELR2, STRN3, YWHAZ, HSPA9, RBM25, HNRNPC
